Set: TFR2
Species: Homo sapiens
Database: Harmonizome dataset CM4AI KOLF21J CRISPRi Gene Perturbation Atlas
Description: transferrin receptor 2. This gene encodes a single-pass type II membrane protein, which is a member of the transferrin receptor-like family. This protein mediates cellular uptake of transferrin-bound iron, and may be involved in iron metabolism, hepatocyte function and erythrocyte differentiation. Mutations in this gene have been associated with hereditary hemochromatosis type III. Alternatively spliced transcript variants encoding different isoforms have been described for this gene. [provided by RefSeq, May 2011] (NCBI Entrez Gene Database, 7036)
Set type: gene perturbation
Association: gene-gene perturbation associations by differential expression of gene A following perturbation of gene B
Measurement: gene expression by RNA-seq

Increased expression (226):
TBX20, MYRF, SERPINE1, HYAL3, RRAD, FCGBP, PERM1, CCL5, TMEM100, TMEM171, LRRC56, PCDHB7, SPAM1, RXFP2, HRH1, FAM90A26, FOLR1, PLEKHG7, C19orf73, BTN3A3, NPAP1, VTN, WDR87, SACK1A, PAX9,
PAX6, TTPA, FABP12, ACVRL1, KYNU, GNRHR, HEPHL1, MUC20, NCCRP1, CRYGN, IL2RG, KIAA2012, HAS1, THRSP, PAX5, SLC16A2, C6orf58, ASB10, MFAP4, PLXNB3, FLI1, SLC39A5, UNC45B, FMN1, ATOH8,
LOC390937, CIMAP1A, FYB1, MISP3, HAO2, OTOF, GBP4, ROPN1L, ST6GALNAC2, GPX4, CAPN9, PNLIPRP1, TMEM275, PLAAT4, PLAAT2, CIMIP4, PNMA6F, LRRC8C-DT, SMIM45, GREP1, PVALEF, SERTM2, IHO1, UBE2L5, MPIG6B,
PHF10, AMY1A, CKM, CCR6, AMBP, ERVFRD-1, NXPE1, PCDHA1, SLC35D3, ZNF436, HDC, LIPJ, S1PR5, IL5, CFAP45, FMOD, SLC2A5, TMPRSS4, WDR64, FCMR, FAM228A, GATA4, LTB, C7orf57, C1QL3,
ATP13A4, VSX1, MROH8, CCDC27, C2CD4B, TMEM139, DSC1, CER1, SLC22A24, MLIP, ZFP92, TTC16, SMR3B, CPA5, ARHGAP20, CUEDC2, CERS3, MAMDC4, FAM222A, CDHR4, KLF4, KLHL41, SERINC4, KLK7, SPATA31C1,
ITGA10, MSMP, SLN, GPR150, CSNK1A1L, CASQ2, PCDH20, ETV3L, MB, EVI2A, LGALS14, RBBP8NL, TF, TMEM31, AFF3, INCA1, CTSF, CTSO, CTRB1, QRFP, THRB, DYDC1, ERMN, SLX1A, ACKR2,
EPO, BMP3, IRX3, CARNS1, GPBAR1, ZNF732, AGBL4, KCNJ11, TRPM2, NLRP1, LPA, CHRDL2, SLCO1C1, TBC1D21, CD34, GPR78, ETV7, PLA2G4D, CSPG4, C2orf78, ABCA4, SOST, NR2F1, VCX, RHOJ,
GRM6, PDGFRB, SGSH, SYNJ2, ZFYVE1, POLN, OGDHL, IMP4, CNPPD1, TESK1, UBE2G1, AGL, CLSTN2, MTA1, UBE2M, DTL, DEF6, ANKRD36C, H1-3, EAF2, CASP8, ALX3, TTLL11, KRR1, ZNF143,
SAYSD1, TACR1, PTPN12, ICAM5, FOXM1, DHX9, ZNF335, CYP2B6, ZFP1, NAA50, USP49, FRRS1, MYH14, KLHL13, SSBP3, MRPL48, TSPAN7, EPB41L4A, NREP, BCL2L11, MOCS1, ESRRA, ECM2, GOLGA8B, LRPAP1,
RELL1

Decreased expression (130):
PPP1R3G, TGFB3, CEP19, NAGK, TNFSF12, SFXN3, ASPA, COL8A1, CACNA1I, RAB36, PTGER4, TNS2, ZNF408, IL17D, PRCD, BRINP3, SMCO2, ST8SIA4, NUDT17, PKD1L1, RUNDC3A, CXXC1, IL27RA, COX8A, PCP4L1,
PROX1, NOMO2, GSG1L, APLP2, CRYZL2P-SEC16B, TMEM238, ZSWIM3, SLC16A14, SLC46A2, JAG2, NUAK1, TAS2R31, ZDHHC11, KLHL31, SHISAL2A, SPDYE10, TTC9B, TM4SF19, SPATA12, FAIM2, TRMT112, RND1, CFAP126, CAMK2A, PCDHA13,
HPD, SERINC5, FRAT1, RIPPLY2, KCTD21, HLA-DQB1, COL5A3, FZD9, ABHD1, ABCA12, UPK2, EBF2, ANKRD33, UBAP2, WRN, C1orf115, ATAD2B, SOCS2, AKNA, JUN, CATSPERG, PTPN1, SAR1A, H2BC26, C6orf163,
MMP21, PRH1, SSR1, DLL3, BRD2, HNRNPDL, PTPDC1, ZBTB21, SCFD2, FGGY, HMGN1, MYO6, VRK3, ADPRM, SLC16A5, ZNF879, APBB3, STAG3, ZNF468, MFAP3L, CAPN10, PLPPR3, ZNF487, HCN3, RAD23B,
LY6G5B, TRDN, EFNB1, NDUFB1, KCNS3, SPECC1L, AMOTL1, NUMBL, TENM4, CCDC181, CAMKMT, EXT1, CACNA1D, NMB, RPL7A, AP2S1, LRRC8B, LRRC59, GNAI1, LIPE, LENG8, HYCC1, CAAP1, TIMM8B, JPH3,
MGAT4C, CKS1B, LPAR3, TAF13, ARVCF
